Organism: Homo sapiens
Source: Harmonizome dataset Tahoe Therapeutics Tahoe 100M Perturbation Atlas
Set type: drug perturbation
Association: gene-drug perturbation associations by differential expression of gene following drug perturbation
Measurement: gene expression by RNA-seq

Increased expression (100):
NAMPT HIF1A AKAP12 PDE4D SERPINE1 FAM13A ELL2 ITGA2 SMAD3 TFPI NPM1 EFNA5 BASP1 RPL4 CTNND1 CD44 RBMS3 FBXL13 KDM3A NR3C1 GOLGA4 NPC1 ARHGAP5 DSCAM TAF1D
RPS2 MT2A RAB27B RPS12 PPFIBP1 ZEB2 TNIP1 EIF1 RAB8B DCBLD2 PRELID2 B4GALT5 SIPA1L1 OGA ESYT2 PELI1 TRIO KMT2C FNDC3B ATP13A3 PLAUR USP34 RPS3 RB1CC1 TGM2
GPAT3 CSDE1 ARHGAP42 PTMA PCBP2 SERINC1 OSMR BMAL2 RPS6KA3 NAV2 SBF2 AGFG1 DNAJC1 ELP2 GCC2 PPP2R2A SPRED1 NEK7 KLF6 BIRC2 ZC3H12C NCKAP1 YEATS2 ZNRF1 TMEM263
PALM2AKAP2 BNIP3 PRRC2C SLC38A1 FAM107B NAP1L1 TGFBI RBM39 HAS2 ANXA1 NIPBL EIF3B BCLAF1 DAB2 PTPN12 VMP1 DOCK5 RPL6 RASA2 POM121 CAB39 TM4SF1 ANKRD36 AP3B1 WBP11

Decreased expression (100):
FN1, GAPDH, HSP90B1, IGFBP3, LOX, PHLDA1, NDRG1, CAMK1D, ERO1A, ITPR1, EGR1, GRB10, SCD, HMGA2, HMGA1, CDH13, TMSB10, SOD2, PDIA3, PKM, P4HB, NRG1, ZSWIM6, LOC112694756, VEGFA,
DDIT3, TGFB1, MYC, MRPS6, LMAN1, GLCCI1, RBPJ, GNB1, MAP1B, ARIH1, AADAC, MYADM, RABGEF1, CXCL8, EDIL3, RPL35A, FOSB, SYT1, SERPINE2, PRR16, MAML3, KDM2A, CALR, ABL2, YBX1,
FBN1, BCAT1, LDHA, POTEF, SDK1, LOC102724023, NTN4, ERN1, PFN1, INTS6, FOS, TAPBP, LGALS3, INSIG1, PRKCA, AGAP1, DPYD, ANKRD28, SLC7A5, ARF4, HILPDA, VIM, MSRB3, CLIC4, TIMP1,
NFKBIA, S100A6, CDK2AP2, MTSS1, BLZF1, VRK2, C6orf62, ASH1L, NCOR2, ENO2, RPLP1, KCMF1, MEF2A, VCL, KCNMA1, RPL28, PSD3, CDK14, PLIN2, HMGCS1, ABTB2, PABPC1, TAGLN2, UBE2H, QSOX1

Gene set: Talc_NCI-H1792
Talc perturbation in NCI-H1792 cell line (Tahoe Therapeutics)
